Gene list: Triple-Negative Small-Molecules Extra Terminal GSE95375 2
Species: Homo sapiens
Database: Enrichr library RNAseq Automatic GEO Signatures Human
Study: GSE95375
Set type: genes differentially expressed between conditions of a GEO RNA-seq study

Up-regulated or higher (250):
AACS, ABCB9, ABHD17B, ACACB, ACER2, ACP4, ACTA1, ADCK5, ADCY10, ADI1, AFMID, AL513122.1, AMACR, ARC, ARHGEF3, ARID5A, ARL4D, ARRDC4, ASB16, ASF1B, ATF3, BAIAP2, BCL2L11, BCORL1, BOLL,
BRD2, BTG1, BTLA, BUD13P1, C2orf66, CALM1, CASP3, CBFA2T2, CBX4, CCNE2, CCT5P1, CDK5R2, CDKN1A, CDR2L, CHCHD7, CNNM4, CNTN2, COQ10A, CPEB4, CRHR2, CRY2, CRYGS, CSRNP2, CTC-559E9.9, CTD-2006C1.10,
DCAF4L1, DDIT4L, DGAT1, DGKQ, DIPK2A, DISP3, DLL4, DNAJB1, DNMT3B, DRP2, DUSP1, DYNLL1, DYNLL2, EFCAB8, EFNA4, EFNB2, EGR1, EGR2, EPB41L5, ERN1, ERVMER34-1, FAM117A, FAM161B, FAM220A, FAM222A,
FAM43A, FAM53C, FBXW7, FCGR1A, FCGR1BP, FGF18, FGFR3, FOS, FZD8, GAB1, GCH1, GCNA, GJA4, GLRA1, GOLGA2P7, GSKIP, GTF2B, H1-6, H3-3B, H4C15, H4C9, HAL, HAS3, HBA1, HEATR9,
HEXIM1, HLA-E, HSPA1B, IL12RB2, ING1, INKA2, IQCB2P, IRF7, ITPR1, IZUMO4, JPT1, JUND, KCTD21, KIAA0513, KLHL15, KLHL25, KLHL28, LAG3, LASP1NB, LRCH4, LRTM3, LSMEM1, MAP1A, MED26, MEPCE,
MFSD2A, MGAM, MICALL2, MIDN, MPV17L2, MRNIP, MSANTD1, MSH4, MXD1, MYCL, MYORG, NCKAP5L, NDST2, NKX3-1, NOS2P3, NUTM2B, NXF1, OR2B2, OR2B6, OR2W6P, PCF11, PELI1, PER1, PIM2, PKD1L3,
PLG, PLGLB2, PLK3, PLN, PLXNA3, PNLDC1, PNPLA2, POLR2A, POU3F1, PPP1R10, PPP1R13B, PPP1R2, PPP1R36, PRDX3P2, PRSS37, PYGM, PYY2, RASL11A, RBM38, RGS2, RIMKLA, RND1, RNF103, RNF41, RP11-111M22.2,
RP11-368J21.3, RP11-446E9.1, RP11-574K11.31, RP11-61L23.2, RP11-681L4.2, RP11-763B22.3, RP5-966M1.6, RPS5P2, RYBP, SCRG1, SERPINC1, SERPINE3, SERPINI1, SERTAD1, SESN2, SESN3, SGK2, SIRT1, SKI, SLC10A1, SLC16A10, SLC22A13, SLC22A14, SLC26A6, SLC41A1,
SLC45A2, SLC45A4, SLC6A8, SLC9A1, SLFN5, SNORC, SOCS1, SPATA31G1, SPMAP2L, SQSTM1, STIMATE-MUSTN1, STK17B, SYNJ1, TAX1BP3, TBPL1, TBR1, TCAF1, TCAF1P1, TCAF2, TESK2, TEX14, TIGD3, TMC2, TMEM121B, TMEM81,
TNFSF9, TPRN, TRAFD1, TRIM24, TRIM36, TRIM73, TSPYL2, UBAP1L, UBE2D1, ULBP1, UNC119, USP38, VAMP1, VWA5B2, WDR47, WNT9A, ZNF10, ZNF280C, ZNF425, ZNF563, ZNF767P, ZNF799, ZNF844, ZNF878, ZSWIM6

Down-regulated or lower (250):
METTL18, KMT2E, ZNF772, TIGD7, ZNF830, ZNF112, BTN2A1, NUP35, EPC1, EDC3, ALKBH4, ZNF668, TFAP4, LIG4, ETAA1, IPPK, ZXDA, GPBP1, PPP1R26, NGDN, CWC22, TSKU, MAU2, TMEM39A, MDM2,
KTI12, RPRD1B, RBM25, RNF214, IWS1, GOLPH3, GINS3, ADAT2, CARD10, ZCCHC10, NCOA6, MED18, MAP3K1, TRNT1, GFER, B3GNT5, MIEF1, ZBTB26, EPC2, DUSP11, ZNF768, HDAC7, INTS14, PHAX, HIVEP1,
SREK1IP1, TIGD5, ZNF777, KBTBD7, BCL7A, TRMO, MGA, ING5, DDX28, ZNF217, ZNF391, ZNF133, ZNF143, GABPB1, SUV39H1, ATF1, ZNF628, RFXAP, LYSMD2, ZBED5, ZCCHC3, ZNF319, RUNDC1, THUMPD1, PIGBOS1,
PCGF1, SENP6, PRDM15, ZFP37, SH3BP4, ATXN7L3B, ZNF746, ELF2, ZNF827, PALB2, SP1, TUBGCP3, ZNF33A, OTULIN, ATXN1L, FKBPL, EVA1A, RAI1, REV1, AMMECR1L, S100PBP, ZNF787, KIAA0753, CNOT2, NFKBIL1,
TNRC6A, GTF2IRD1, ZNF248, DUS2, CSTF2T, SNX33, SASS6, SOCS5, AKAP8, FHIP2A, KBTBD4, RP11-611O2.3, ZNF691, CCDC51, BNIP1, ZNF24, WASH5P, COX10, ZNF689, C3orf38, ZNF16, SEMA4C, ZNF579, NFE2L2, GMEB2,
ZNF764, ZBTB14, TFEB, USP21, RGPD8, IRF1, ZSCAN12, MSL2, IRF2BP2, XPO1, TRIP11, BICRAL, PPP1R8, CDC42SE1, FBXO28, PXDC1, ZNF148, IRF2BPL, ZNF783, HJURP, ERI2, YTHDF2, MCPH1, COA7, ADNP2,
KANSL1, TNFRSF1A, TRIM56, MTFR2, UNC50, LYSMD1, PHF23, ARID2, C19orf44, ZNF316, MYNN, ZNF367, THUMPD2, INHBA, TSLIG2, GMEB1, MLLT10, PPP4R3A, ZNF653, RBM7, CCDC142, ANKLE2, RTL6, KLF3, KCTD7,
CCDC102A, CIRSR, SETDB1, SERTAD4, GIN1, NIF3L1, INO80D, DTWD1, WDR43, SHLD3, VPS54, CIPC, TOPBP1, ACVR2B, RNF169, PPIG, MIER3, RREB1, ZNF282, SLC61A1, ZSCAN26, G2E3, TMEM186, ARHGAP11A, R3HCC1L,
CDC42EP1, MSL1, RBM22, MAGEF1, CNOT9, SENP1, GPANK1, ZNF343, CTDSP1, LRIG3, ZC2HC1C, KLF6, DDX20, CD2BP2, AMIGO2, CHST3, COIL, MIOS, C8orf58, USP3, ARL4A, ZBTB2, ZNF548, RRS1, RARA,
ZNF747, PHLDB2, RLIM, HMGXB4, DYRK1A, HEXIM2, TADA1, ZSCAN29, KIF23, TSSC4, ZNF341, TBK1, SCHIP1, FIGN, SP3, PBX2, KNSTRN, ZBTB6, UBE2Q1, PIGC, C6orf47, TRIM32, SRSF4, TGFB2, ADO
